Gene set: Methylprednisolone succinate_SW 1088
Species: Homo sapiens
Database: Harmonizome dataset Tahoe Therapeutics Tahoe 100M Perturbation Atlas
Description: Methylprednisolone succinate perturbation in SW 1088 cell line (Tahoe Therapeutics)
Set type: drug perturbation
Association: gene-drug perturbation associations by differential expression of gene following drug perturbation
Measurement: gene expression by RNA-seq

Increased expression (100):
COL6A3, ITGB1, NAMPT, TENT5A, CANX, ZC3HAV1, ANXA2, THBS1, TRIO, ABLIM3, NRXN3, P4HB, DST, PPFIBP1, DNAJC5, TNS3, MYH9, MACF1, PTPN14, ITGA2, OGA, COL5A1, SERPINE1, CD44, ACTN4,
AHNAK, FN1, KMT2C, SND1, EXT1, ERRFI1, PSD3, COL1A2, PRKCA, VEGFC, GLIS3, HMGA2, PABPC1, PRSS23, GRB10, FNDC3B, RBM39, HNRNPA2B1, FNDC3A, MAP1B, BIRC6, SMURF1, LCOR, HERC4, LRRC8C,
ITGA6, CTNNA1, AGAP1, PHLDA1, ADNP, KDM4C, EGFR, TENT2, PUM2, LAMC1, SETBP1, SPTBN1, HOOK2, PTK2, MED13L, PDGFC, SERPINE2, BZW1, VMP1, CRIM1, GNB1, CSNK1A1, JAK1, STAT1, ARID1B,
GLS2, SOD2, ANKRD17, UBE2H, ACSL3, ACBD3, IGF2BP3, NRP1, MCL1, SEC31A, SCARB2, ETS1, MORF4L2, ERC2, CCND1, AUTS2, F3, FLNB, TMEM263, SEPTIN11, ASAP2, ELL2, PHF21A, CTBP2, MATR3

Decreased expression (100):
MT2A TMSB10 FTH1 HSPA5 IGFBP3 FTL SPARC HSP90B1 ZBTB20 NDRG1 TMEM158 SEPTIN7 RPS14 POTEF ADM TIMP1 COL1A1 JARID2 HLA-B LGALS3 KIF1B BHLHE40 TGFB1 CAVIN1 XPO1
LOC112694756 ATF4 CADM1 CYP1B1 NUMB DSTN B2M RAP1A EIF1 POT1 AP3B1 S100A6 RPLP1 RPL23 UBE2O RBMX ARL8B RPL31 ARL6IP1 C1R KTN1 RPL7A CBL DPYSL2 ZCCHC7
ITFG1 TMOD3 DDIT3 NFE2L2 RPL37 RSRC1 SLC16A1 COL6A1 DCAF7 TOMM7 WDFY3 PROC PXDN BNIP3 ARL6IP5 RPS25 PRKAG2 TET2 SNX3 UPP1 RPS19 SLC17A5 VEGFA TCF25 RACK1
RAB5A SRP54 TBCA PDIA5 UBA52 COPB1 EIF2AK2 RPS6 ZNF146 RPL37A RRBP1 RPS23 WDFY1 ENO2 AGO2 EGR1 POMP TOP2A MON2 AFTPH RPS6KC1 MVP SEC63 CALM2 MDM2
